CPC004 HT29 6H-digoxin-10.0
Homo sapiens, Enrichr library LINCS L1000 Chem Pert

Set type: genes differentially expressed after treatment with a drug or compound
Resource: https://clue.io/

Up-regulated or higher (66):
HOMER2 CA12 ARHGAP35 CHD8 GTSE1 NOTCH1 ZNF148 ARHGEF3 ANGPTL2 HEMK1 DSG2 RAC2 ATP2B1 ALOX5AP QTGAL MAGEB2 AMDHD2 AKR1B1 MYO1F DHRS9 FBXW10B HDAC6 APLNR LAP3 CLN5
DDIT4 CDC14B CAV2 BAHCC1 UBQLN2 GPR107 NOS3 MLNR ARHGAP28 FZD1 TMEM230 APOE SH3BP5 DGCR11 TNK2 IL4R CARMIL1 CBFA2T2 CD44 NUSAP1 FAM234B BATF GLP2R BCLAF1 FAM149B1
UTP14A NAXD APMAP ACSBG1 CCL19 HLA-DRA CA4 EN1 HNF4G ASAP3 DDX28 EIF5A CACNG5 FDFT1 BAZ2A CACNG4

Down-regulated or lower (29):
HSPH1 ITGB4 IPO7 BLMH ADRB2 CD44 ERBB2 DDR1 HTR3A NT5DC2 JMJD7 ZNF10 HTR2C CPNE3 ABCC6 MELK PCLAF FBXL15 FAM135A AOX1 AKR1C3 KCNK5 MAP2K2 CMPK1 HESX1
ETF1 LPGAT1 CEBPB ICAM3
